Organism: Homo sapiens
Source: Harmonizome dataset LINCS L1000 CMAP Signatures of Differentially Expressed Genes for Small Molecules
Set type: small molecule perturbation
Association: gene-small molecule associations by differential expression of gene following small molecule perturbation
Measurement: gene expression by L1000 assay

Increased expression (39):
- 1060P11.3
- ATF3 (activating transcription factor 3)
- BIRC3 (baculoviral IAP repeat containing 3)
- BTG3 (BTG anti-proliferation factor 3)
- CD24 (CD24 molecule)
- CDKN1A (cyclin dependent kinase inhibitor 1A)
- CXCL8 (C-X-C motif chemokine ligand 8)
- DDIT3 (DNA damage inducible transcript 3)
- DHRS2 (dehydrogenase/reductase 2)
- FABP4 (fatty acid binding protein 4)
- ICAM1 (intercellular adhesion molecule 1)
- KAT6A (lysine acetyltransferase 6A)
- KRT19 (keratin 19)
- KRT7 (keratin 7)
- LITAF (lipopolysaccharide induced TNF factor)
- MAFF (MAF bZIP transcription factor F)
- MMP7 (matrix metallopeptidase 7)
- MSN (moesin)
- MT1E (metallothionein 1E)
- MT1F (metallothionein 1F)
- MT1G (metallothionein 1G)
- MT1H (metallothionein 1H)
- MT1HL1 (metallothionein 1H like 1)
- MT1X (metallothionein 1X)
- MT2A (metallothionein 2A)
- NNMT (nicotinamide N-methyltransferase)
- NR1D2 (nuclear receptor subfamily 1 group D member 2)
- RGCC (regulator of cell cycle)
- RPS27L (ribosomal protein S27 like)
- SERPINA3 (serpin family A member 3)
- SERPINE1 (serpin family E member 1)
- SESN1 (sestrin 1)
- SMAD3 (SMAD family member 3)
- SMARCA1 (SNF2 related chromatin remodeling ATPase 1)
- SQSTM1 (sequestosome 1)
- SRPX (sushi repeat containing protein X-linked)
- TFPI2 (tissue factor pathway inhibitor 2)
- TGM2 (transglutaminase 2)
- THBS1 (thrombospondin 1)

Decreased expression (48):
- ADAM28 (ADAM metallopeptidase domain 28)
- AGAP1 (ArfGAP with GTPase domain, ankyrin repeat and PH domain 1)
- AUTS2 (activator of transcription and developmental regulator AUTS2)
- CADM1 (cell adhesion molecule 1)
- CD58 (CD58 molecule)
- CFH (complement factor H)
- COL15A1 (collagen type XV alpha 1 chain)
- CTSH (cathepsin H)
- CXCL10 (C-X-C motif chemokine ligand 10)
- CXCL9 (C-X-C motif chemokine ligand 9)
- DMD (dystrophin)
- ELP1 (elongator acetyltransferase complex subunit 1)
- EPB41L4B (erythrocyte membrane protein band 4.1 like 4B)
- F13A1 (coagulation factor XIII A chain)
- GBP1 (guanylate binding protein 1)
- GRHPR (glyoxylate and hydroxypyruvate reductase)
- GRWD1 (glutamate rich WD repeat containing 1)
- H2AX (H2A.X variant histone)
- HOPX (HOP homeobox)
- IGFBP2 (insulin like growth factor binding protein 2)
- IPO13 (importin 13)
- ITM2A (integral membrane protein 2A)
- KLF4 (KLF transcription factor 4)
- LMO4 (LIM domain only 4)
- LTF (lactotransferrin)
- MBNL2 (muscleblind like splicing regulator 2)
- MMP2 (matrix metallopeptidase 2)
- MN1 (MN1 proto-oncogene, transcriptional regulator)
- MS4A6A (membrane spanning 4-domains A6A)
- NDRG1 (N-myc downstream regulated 1)
- PCNA (proliferating cell nuclear antigen)
- PCP4 (Purkinje cell protein 4)
- PLCB1 (phospholipase C beta 1)
- PPP1R3C (protein phosphatase 1 regulatory subunit 3C)
- PXMP2 (peroxisomal membrane protein 2)
- RGS13 (regulator of G protein signaling 13)
- S100A8 (S100 calcium binding protein A8)
- S100A9 (S100 calcium binding protein A9)
- SCRG1 (stimulator of chondrogenesis 1)
- SHB (SH2 domain containing adaptor protein B)
- SLC27A2 (solute carrier family 27 member 2)
- STAT1 (signal transducer and activator of transcription 1)
- TCFL5 (transcription factor like 5)
- TMEM176B (transmembrane protein 176B)
- TMEM97 (transmembrane protein 97)
- TNNT1 (troponin T1, slow skeletal type)
- TPD52L1 (TPD52 like 1)
- TYMS (thymidylate synthetase)

Gene set: BRD-K36740062_GSK-1070916_HEPG2_24_h_0.37_um
